Gene set: CPC007 HA1E 24H-vorinostat-10.0
Species: Homo sapiens
Database: Enrichr library LINCS L1000 Chem Pert
Set type: genes differentially expressed after treatment with a drug or compound
Resource: https://clue.io/

Up-regulated or higher (173):
ABCA1, ACO2, ACOT11, ACOT9, ACOX1, ACVR2B, ACVRL1, ADAMTS7, ADK, AHCYL2, AKAP1, AKAP13, AKR7A2, ALAD, ALDH3A1, ALMS1, ALOX5AP, ALPG, ANKRD12, ANXA11, AOX1, AP1S1, AP1S2, APBA1, APLNR,
APMAP, APOE, ARHGDIA, ARID1A, ARPP19, ASB4, ATAD2, ATG12, ATP6V0A2, ATP6V0E1, ATXN2L, AVP, BNC2, BRCA2, C1QA, C1QB, CA4, CAPN3, CCDC144A, CCNA1, CCNA2, CCR9, CD4, CD40, CD58,
CD93, CDC14B, CDK13, CENPN, CES2, CFH, COL18A1, COL1A1, COPS7B, COPS8, COPZ2, CPOX, CRH, CSF2RA, CYP1B1, DDX27, DLGAP2, DNAH6, DST, EDA, EHD2, EIF3A, ELK1, ENDOU, ENPP1,
EP300, EPB41L1, EPHA3, ERG28, FBL, FBXO24, FKBP3, FOSL2, FOXN1, FZD1, GAL, GHR, GK, GOLGA1, GOLGB1, GRIN1, GRIP2, GRM8, GUCY1B1, GUCY1B2, H2AX, HAB1, HDAC6, HIGD1B, HLA-DRA,
HMOX2, HNRNPL, HSPH1, IGHA1, IGHM, INHBE, IPO7, IQGAP1, ITGA2, ITGA8, ITGB4, KAT2B, KCNA2, KCNAB1, KCNQ1, KCNQ2, KDM6A, KDR, KLHL26, LAMA3, LAP3, LARP1, LFNG, LHX1, LOC100287387,
MAPKBP1, MRPL24, MTERF3, MTF2, NABP2, NAP1L1, NFIB, NPAS1, NPC1, NPHP4, NRF1, NRSN2, NRTN, NSG2, PLS1, PMAIP1, PPP2R5A, PRAMEF11, PROS1, PSMA1, PSMD4, PTGES, RAB3GAP2, RASA1, RETREG2,
RMC1, SEPTIN6, SPAG7, STUM, SYNGR3, SYNRG, TAF4, TCTA, TEDC2, TLR5, TMEM230, TMEM97, UBE2C, VCAM1, WASHC3, WSB1, XK, ZNF586, ZNF813, ZNF821, ZNF83, ZNF862, ZNF91

Down-regulated or lower (184):
AAGAB, AASDHPPT, ABCF2, ACSL5, ACTR5, ACVR1, ADAMTS7, ADCY2, ADGRE5, AIMP2, AKAP13, ALMS1, AMD1, ANAPC5, ANKRD1, ANXA11, AOX1, AP1M2, AP3D1, APAF1, APC2, APOBEC3G, ARID4A, ARID5B, ARL3,
ASB1, ASGR1, ATP6V0E1, ATP6V1D, ATRX, BCLAF1, BCR, BIN1, BOP1, BRD4, BRF2, BUB1B, C2, C2CD2, C8A, CALCA, CALY, CAMK2G, CAMSAP1, CAPZB, CCDC81, CCL18, CCZ1, CD28, CD52,
CDHR1, CDKN1A, CENPE, CEP135, CHD3, CHD7, CHRNA4, CHRNA6, CHRNG, CISD1, CLEC4M, CMKLR1, CNOT6, CNOT7, COA1, COL10A1, COL8A1, COMMD8, CRHR2, CROCC, CRYBB1, CTBS, CTTN, CYFIP2, CYP1A1,
DACH1, DAXX, DCK, DDX5, DFFB, DHRS2, DICER1, DMAC2L, DRAM1, DSCC1, DUSP4, DYRK1B, EFHD1, EIF3M, EIF4G1, EPHA3, EPHB1, EPRS1, EVI2B, F3, FAIM, FAM13A, FGF5, FKBP1A, FLRT2,
FOXI1, GAA, GABRR2, GAPDH, GDI2, GET1, GHITM, GJA5, GMFB, GMNN, GNL3L, GRK3, GTF2H5, H2AZ2, H2BC8, HHEX, HINT1, HLA-DMA, HRC, HROB, HSPG2, IGF2R, IL1A, JPT2, KDELR2,
KNG1, KNL1, LAMP5, LDB3, LINC00574, LINC01565, LYRM1, MAPK13, MMP2, MNAT1, MTCL1, MVB12B, MYL9, MYO15B, NENF, NIPSNAP1, NOSIP, NPR2, NUDT21, NUP133, OGT, OXA1L, OXCT1, PCLAF, PGGT1B,
PIGB, PIK3C2B, POLD4, PPP2R5D, PPWD1, PSMC6, PTPN1, RAP1GAP, RBM12B, RFX5, RPN1, SH3BP5, SHB, SIKE1, SIRT5, SLC25A46, SOX11, SPDL1, SYT11, TCERG1, TMCO1, TMEM132A, TOP2A, TOX4, TSKU,
TSPAN3, TUBB6, VPS72, ZNF10, ZNF395, ZNF768, ZSCAN18, ZSCAN2, ZWILCH
